Organism: Homo sapiens
Source: Enrichr library Sciplex Drug Perturbation Signatures 2025
Set type: genes differentially expressed after treatment with a drug or compound
Resource: https://jaspar.elixir.no/

Up-regulated or higher (499):
ABI1, ABL1, ABL2, ACER3, ACSL4, ACVR1, ACVR1B, ADAMTS6, ADCY8, ADGRB3, ADGRE5, AEBP2, AFF1, AFG2A, AGAP1, AHDC1, ALDH1A2, AMBRA1, ANAPC7, ANKLE2, ANKRD17, ANXA1, AOPEP, APBA2, APOO,
APTX, ARHGAP12, ARHGAP24, ARID4B, ARRB1, ASAP3, ASCC1, ASH1L, ASH2L, ASXL2, ATP2B1, ATP2C1, B4GALT1, BABAM2, BACH2, BAG6, BAHD1, BCKDHB, BCR, BDP1, BFAR, BRD4, BRIP1, BSDC1, BTAF1,
BTF3L4, CALN1, CAMKMT, CAP1, CAPN2, CAPZA1, CAPZB, CARD11, CCDC91, CCNY, CD53, CD58, CD59, CD84, CELF1, CEP170, CEP20, CHIC2, CHPT1, CLIP1, CLIP2, CLSTN1, CMC2, CNKSR3, CNOT10,
CNOT2, CNTNAP2, COA1, COG4, COG5, COL4A5, COMT, COP1, COPB1, COPS5, CPEB4, CPSF7, CREB3L2, CRKL, CRPPA, CRTAC1, CSNK1A1, CSPP1, CST3, CSTPP1, CTNNB1, CTSB, CTSC, CUX1, CYRIB,
DCAF6, DDX39B, DDX6, DENND6A, DFFA, DHCR7, DHTKD1, DIP2B, DLGAP3, DMD, DNAAF9, DNASE1, DOCK11, DOCK2, DST, DSTYK, E2F7, ECHDC1, EGR1, EIF1, EIF2AK3, EIF2B4, EIF3E, EIF4B, EPB41,
EPC1, ERN1, ERP44, ETFA, EVI5, EXOC5, EZR, FAF1, FAF2, FBXL13, FBXL20, FBXO11, FBXO36, FGF13, FHIT, FLNA, FNBP1L, FNDC3A, FOXJ3, FOXK2, FOXO3, FRMD3, FTH1, FTL, FXYD5,
FYB1, FYN, GABRG3, GALK2, GALNT10, GALNT12, GALNT6, GAPDH, GATD1, GDA, GDNF, GFPT1, GIGYF2, GIT2, GMEB1, GNA12, GNB1, GNGT1, GOLGA2, GOLPH3L, GPATCH8, GPC5, GPR137, GSTCD, HBA1,
HBA2, HBE1, HBG1, HBG2, HIPK2, HLA-E, HMBS, HMGCR, HP1BP3, HPCAL1, HS2ST1, HSD17B11, HSF1, ICAM1, IDH1, IFNAR1, IGSF1, IL16, ILF2, INTS7, INVS, ITFG1, ITGA5, ITGB1, ITGB5,
KCMF1, KHSRP, KIAA0232, KIAA1328, KIAA1958, KIF13A, KIF2A, KLHDC10, KLHL18, KMT2D, KNOP1, KPNA3, KRT8, LAMP1, LDHB, LDLR, LEO1, LIMS1, LMBR1, LPIN1, LRRC4B, LRRCC1, LRRFIP2, LSM12, LYPLA1,
MACF1, MAD1L1, MAML2, MAN1A1, MAN1A2, MAP3K5, MAP4, MAP4K3, MAPKAPK2, MAPRE3, MARCHF3, MARCHF8, MBTD1, MEF2A, MEGF9, MEIS2, MGAT5, MICU1, MLXIP, MMAB, MMS19, MOGS, MPG, MRPL13, MRTFA,
MSI2, MTDH, MTMR14, MTRFR, MYBL2, MYLIP, MYO18B, MYO1D, N4BP2L2, NCAM2, NCOA6, NCOA7, NEK7, NFAT5, NFATC2IP, NIPBL, NLRP1, NPRL3, NSD3, NT5C3A, NUDT5, NUMB, NVL, OCIAD1, OSBP,
P2RX1, PABPC1, PAFAH1B1, PDCD5, PDIA5, PDLIM5, PDLIM7, PHF21A, PHGDH, PHTF1, PI4KA, PIK3C3, PIP5K1B, PITHD1, PLEKHH3, PMM2, POC1B, POLR1B, PPARD, PPM1D, PPP1R8, PPP6R1, PPP6R3, PRAME, PRKAR2A,
PRKCA, PRKCB, PRPF38B, PSMA1, PSMB2, PSMD1, PTH2R, PTK2B, PTK7, PTP4A2, PTPN1, PTPN23, PTPN4, PTPN7, PUM1, RAB10, RAB22A, RAB2A, RAB6A, RAB8B, RABGAP1L, RAI14, RANBP9, RAP1A, RAP1B,
RBFOX2, RBM39, RBM6, RC3H1, RCL1, RCSD1, RENBP, RERG, REV3L, RFC3, RFWD3, RHAG, RIOK3, RMDN3, RNF11, RNF111, RNF115, RNF145, RNF149, RPL32, RPS23, RPS5, RPS6KA5, RPS6KB1, RPS6KC1,
RPS9, RSRP1, SACK1A, SCAI, SCG3, SCN9A, SEC16A, SEC22C, SEC63, SENP2, SENP7, SEPTIN6, SETD2, SF3B1, SFMBT2, SFTPA2, SH2B3, SHOC2, SHPRH, SHQ1, SHTN1, SIK3, SIPA1L1, SKIC3, SLC20A1,
SLC20A2, SLC25A2, SLC25A37, SLC2A13, SLC30A9, SLC39A10, SLC39A11, SLC7A5, SLCO2B1, SLMAP, SMC4, SMC5, SNX25, SNX29, SNX3, SOAT1, SORBS1, SORCS1, SORT1, SOX6, SPAG9, SPATS2, SPIDR, SPPL3, SQSTM1,
SRGAP2B, SRGN, ST13, ST3GAL2, STAU2, STEAP1B, STK40, STRIP2, STT3A, STYXL1, SUCLG2, SUGP1, SUPT20H, SUPT3H, SWI5, TACC1, TAF3, TAPBP, TARS1, TATDN1, TBC1D19, TBC1D22A, TBC1D5, TBK1, TCF3,
TDG, TENM1, TESK2, TFDP2, TGFB1, TGFBR3, THRB, TIMP1, TMED3, TMEM135, TMEM273, TMEM33, TMOD3, TNIK, TNRC6B, TOM1, TOMM20, TOP6BL, TP53BP1, TPGS2, TRAK1, TRIM33, TRIM44, TSEN2, TTC17,
TTC28, TTL, TUSC3, TXLNA, TXNDC11, TXNRD1, UBAP1, UBAP2, UBE2E1, UBE2G1, UBE2H, UBE2L3, UBE2R2, UBR3, UBXN8, UQCRH, USP1, USP15, USP33, USP48, UTRN, VPS13A, VPS13B, VPS13D, VPS8,
VSIR, WAC, WDR20, WDR26, WT1, XKR3, XPO1, XPOT, XPR1, XRRA1, YWHAE, YWHAG, YWHAZ, ZBTB38, ZBTB43, ZC3H7A, ZC3HAV1, ZDHHC17, ZER1, ZMIZ1, ZMYM4, ZNF398, ZYX, ZZZ3

Down-regulated or lower (497):
MTF2, CTPS1, MTR, PUS7, MOB3B, TSC22D2, NCOR2, BUB1B, MUSK, MYSM1, ZSWIM6, AP2A1, CANT1, P4HA1, PPARGC1B, FUS, PRKDC, ATP6V0A2, SEC31A, ADAMTS3, UNC13D, USP34, ZC3H3, MYB, NFE2,
ICE2, AHCYL2, NARS2, DCAF5, KMT2E, ABHD18, ABHD3, OSBPL3, GSPT1, FAM168B, KAZN, MYT1, CUTA, ATF5, KMT2A, DIAPH3, STK24, NUP155, ZNF496, ELOVL5, SLC9A1, AK1, SLC25A21, CBFA2T2, ARTN,
PRELID2, GNPDA1, RPL34, CPED1, FNDC3B, MEF2C, CNOT4, KPNB1, MAPK1, DDOST, SSBP3, PDE8A, GFOD2, LAPTM5, GK5, MPC1, SMARCC1, MICAL3, GOLPH3, RABL6, KANSL1, PRKAR2B, DOCK8, LRCH1, BLTP1,
TNFAIP8, CORO2A, MCM4, CHD4, RNASET2, LMO2, RPS15, CNOT1, HDAC5, POLA1, TRAPPC10, MINDY2, TSC22D4, ZNF644, RBBP4, RDX, ADGRV1, CDK13, CHML, KHDRBS1, POU6F2, ORC4, JUP, GLUL, GMDS,
CFAP161, ATAD2, QKI, UBE2D3, KCTD11, SERPINB6, CDC42, ELF2, SLC6A8, NUP153, SAMD4B, TMEM41B, CCDC18, CYFIP1, FGD6, RPLP2, NDUFS1, SIMC1, IGF2BP3, PDS5A, HSPD1, GNAQ, GUSB, TPR, DDX46,
ANKFY1, PPP6R2, ESRRA, ARB2A, CBX5, CRADD, VIM, PFKFB4, VWDE, NDRG3, PTBP2, GMPR, MAZ, ESYT2, PHC3, KIF4A, SSR1, EIF5B, PHB2, ZNRF2, PRRC2C, OTUD7B, NUP214, TAF1, KIF14,
FBXL4, GART, ZNF609, KPNA1, CERS6, PKP4, VTI1A, RPL23A, TOX4, ATF6, SRSF11, H3-3B, EPS15, STRN3, DCTN4, TACC3, PHKB, RANBP3, RPL11, FCHSD2, NLK, DNAJC7, FAM222B, MTCH2, ANKRD28,
SPG11, NEBL, DTL, TRRAP, LRBA, YARS1, SRSF4, BRCA1, MBD4, TCF12, ST8SIA6, LRRC8B, RAPGEF1, ATAD3A, MAP2K1, ANK3, PKN2, SMCHD1, ADGRL1, CENPE, DHDDS, ANKRD11, CEP192, USP14, LMBRD1,
FDPS, ARHGAP11B, ZYG11A, UBN1, STAT5A, NMRAL1, TSLIG3B, WNK1, SUPT6H, ADAT2, TXNIP, GPSM2, RPS18, RNF168, APPBP2, SRRM1, SCAF11, UBE2Z, ARFGEF2, HNRNPU, CPSF6, LYN, POLR1A, ATXN7L1, KNL1,
EIF5AL1, CYB561, MCM10, CLNS1A, ARHGAP21, SEL1L3, NMT1, CCDC57, SLC37A3, ZDHHC14, LRCH3, ATF7IP2, KIF18B, PACSIN2, NR6A1, RNF157, NCBP1, RYBP, STAT5B, ANP32B, NUP98, ACLY, MRPS18B, HNRNPD, DAPK1,
GTSF1, KIDINS220, NDC1, CAVIN1, ZFYVE9, PDIA4, LYRM4, NUP107, CCNI, STAG2, PPIB, GSTP1, RTN3, RACK1, SRMS, RBM14-RBM4, SZRD1, H2AC6, BCLAF1, NCAPD3, VTA1, CLTC, R3HDM1, DGCR2, USP45,
ANKS1A, RPS11, STIL, TUBB, PDIA6, HM13, SUSD6, MYO3B, NT5DC1, BRCA2, XPC, SCAND3, ACSS2, TASOR, IGF2BP1, RBBP7, RNASE3, MDN1, DTNBP1, GATAD2B, CD46, ZEB2, SUZ12, RPL15, AIG1,
ABCC4, MKI67, EEF2, RPL27A, NCKAP1, FBXW7, TAF15, PFKFB3, MUC1, WIPF2, TFB1M, ZNF83, ITPRIP, U2SURP, KAT6A, NAP1L4, EXPH5, LRSAM1, CD2AP, TOP2A, SF3A3, RPL18, LDHA, STK17B, NUDCD3,
KIF20B, ADAM17, TAC4, CCT6A, FANCD2, VPS29, THRAP3, FAM178B, HOOK3, IQGAP1, PHF14, CNPY2, SERBP1, PEX14, PMEPA1, TBC1D23, FAM13A, RSRC1, MYL6, KDM4C, SOS1, EPRS1, WDPCP, NCOA3, AP2B1,
RHOBTB3, CEP57L1, PICALM, KIF11, ARID2, RNF114, AGPAT3, DYNC2I1, VCL, DCP1A, SLC25A13, BMPR1A, TEX15, NUCKS1, GOLGA4, ARL15, FKBP5, PTPN2, PDIA3, PHTF2, SEMA3A, RPS6KA3, LCORL, HSP90AA1, DPP9,
CCDC47, NARS1, SESN2, SCARB1, BICD1, TBCD, TAOK3, ABCB7, NSD2, PPP1R9B, AKAP9, XRCC4, POLG2, MED12, NAA40, ELOVL6, FBXO42, PLCL1, RPS3, SRRM2, CDC37, DNAJC2, EIF3J, EIF4G2, MCM7,
RPL22, DPF2, GLCCI1, THOC1, GOLGB1, ASPM, DSG2, TUBA1B, DNAJC11, TM9SF2, CCNF, EEA1, NOP58, CWC27, ZCCHC7, IPO7, SBNO1, RPS12, SMIM44, TNPO2, ENSA, VOPP1, ENO1, SPECC1, PRPF40A,
MBNL2, CANX, ZRANB3, SEPTIN11, HDAC7, ATP5F1B, ATAD2B, WWOX, SQLE, GSE1, FANCA, SRPK1, PCM1, FKBP15, ANLN, EIF4G1, PIF1, TPST2, DCHS2, KATNBL1, TKT, PWWP2A, IGF2BP2, UBA6, ZMYND8,
CENPP, IMMP2L, ATXN3, VGLL4, SOS2, JMJD1C, ZNF318, HADHA, FAM133B, PPP1CA, ETNK1, CENPF, ZSCAN5A, MYCBP2, HNRNPR, SELENOF, NMU, NOL9, LRP8, TNPO1, ATP11A, CHST11, GABRE, SEMA4B, GALNT5,
RAB14, MTHFR, NEDD4L, ATP6V1A, POGZ, MBNL1, UBP1, RNF8, GLB1, GULP1, NGLY1, PUM3, MLLT10, FBH1, DYM, NDUFV1, SUGP2, RFX2, CDC25C, CCT8, FANCI, MPHOSPH9

Gene list: K562 MC1568 10UM 24H
